Organism: Homo sapiens
Source: Enrichr library LINCS L1000 Chem Pert
Set type: genes differentially expressed after treatment with a drug or compound
Resource: https://clue.io/

Up-regulated or higher (80):
- DPM2 (dolichyl-phosphate mannosyltransferase subunit 2, regulatory)
- CTSS (cathepsin S)
- CTBP2 (C-terminal binding protein 2)
- CTNNA1 (catenin alpha 1)
- APEH (acylaminoacyl-peptide hydrolase)
- CRH (corticotropin releasing hormone)
- CEP68 (centrosomal protein 68)
- CACYBP (calcyclin binding protein)
- NFIB (nuclear factor I B)
- ENSA (endosulfine alpha)
- BNIP3 (BCL2 interacting protein 3)
- COPS8 (COP9 signalosome subunit 8)
- ATXN10 (ataxin 10)
- IQGAP1 (IQ motif containing GTPase activating protein 1)
- PIK3R4 (phosphoinositide-3-kinase regulatory subunit 4)
- CCL19 (C-C motif chemokine ligand 19)
- ELK1 (ETS transcription factor ELK1)
- PLS1 (plastin 1)
- CFH (complement factor H)
- NPTN (neuroplastin)
- FRS2 (fibroblast growth factor receptor substrate 2)
- ALG8 (ALG8 alpha-1,3-glucosyltransferase)
- CLASP2 (cytoplasmic linker associated protein 2)
- ECPAS (Ecm29 proteasome adaptor and scaffold)
- ACSF2 (acyl-CoA synthetase family member 2)
- HSD17B11 (hydroxysteroid 17-beta dehydrogenase 11)
- ATF2 (activating transcription factor 2)
- KAT2B (lysine acetyltransferase 2B)
- CCDC144A (coiled-coil domain containing 144A)
- TMEM38B (transmembrane protein 38B)
- IGHM (immunoglobulin heavy constant mu)
- CARMIL1 (capping protein regulator and myosin 1 linker 1)
- DST (dystonin)
- AKR1C3 (aldo-keto reductase family 1 member C3)
- COPS7B (COP9 signalosome subunit 7B)
- ITIH3 (inter-alpha-trypsin inhibitor heavy chain 3)
- EPHX2 (epoxide hydrolase 2)
- KCNK10 (potassium two pore domain channel subfamily K member 10)
- DHRS12 (dehydrogenase/reductase 12)
- GNAI3 (G protein subunit alpha i3)
- ACOT9 (acyl-CoA thioesterase 9)
- ATXN2L (ataxin 2 like)
- GAR1 (GAR1 ribonucleoprotein)
- TAF7L (TATA-box binding protein associated factor 7 like)
- ABCA6 (ATP binding cassette subfamily A member 6)
- ZNF862 (zinc finger protein 862)
- MCOLN1 (mucolipin TRP cation channel 1)
- GTF2IRD1 (GTF2I repeat domain containing 1)
- CLU (clusterin)
- MIA2 (MIA SH3 domain ER export factor 2)
- DICER1 (dicer 1, ribonuclease III)
- CHRNA2 (cholinergic receptor nicotinic alpha 2 subunit)
- KAT7 (lysine acetyltransferase 7)
- C10orf95 (chromosome 10 open reading frame 95)
- PRPF18 (pre-mRNA processing factor 18)
- KBTBD11 (kelch repeat and BTB domain containing 11)
- BTBD7 (BTB domain containing 7)
- ADCYAP1 (adenylate cyclase activating polypeptide 1)
- C6orf120 (chromosome 6 open reading frame 120)
- CAPN1 (calpain 1)
- IDS (iduronate 2-sulfatase)
- KIAA0319L (KIAA0319 like)
- KRT31 (keratin 31)
- CYP2E1 (cytochrome P450 family 2 subfamily E member 1)
- CCNA2 (cyclin A2)
- PYCR3 (pyrroline-5-carboxylate reductase 3)
- GRN (granulin precursor)
- DUSP22 (dual specificity phosphatase 22)
- KHDRBS3 (KH RNA binding domain containing, signal transduction associated 3)
- FZD9 (frizzled class receptor 9)
- GAPVD1 (GTPase activating protein and VPS9 domains 1)
- CDC20 (cell division cycle 20)
- PRY (PTPN13 like Y-linked)
- ACTL7A (actin like 7A)
- CALCRL (calcitonin receptor like receptor)
- ELP4 (elongator acetyltransferase complex subunit 4)
- ALDH3A2 (aldehyde dehydrogenase 3 family member A2)
- CPNE6 (copine 6)
- DDX52 (DExD-box helicase 52)
- ANXA11 (annexin A11)

Down-regulated or lower (48):
ACSBG1 ACTR2 AGER ALX3 AP1M2 APBA2 APOA1 ARHGAP15 ARID4B ASGR1 ATAD3A BECN1 BIN1 C3 CABIN1 CASP1 CCHCR1 CCNC CISD1 CROCC CSPG5 DMAC2L DNAAF2 DOCK6 GABRQ
GDI2 GOSR2 GPR161 HAX1 HBB HUS1 KCNA6 KCND3 MNAT1 NOC2L NOSIP NUSAP1 PCM1 PTPRK RAI14 RFC2 RFX5 RPAP1 TMEM267 TRAPPC6A TSPAN3 TUBB6 UFM1

Gene list: CPC013 MCF7 6H-np-009265-10.0
